Lonafarnib_NCI-H661
Homo sapiens, Harmonizome dataset Tahoe Therapeutics Tahoe 100M Perturbation Atlas

Lonafarnib perturbation in NCI-H661 cell line (Tahoe Therapeutics)

Set type: drug perturbation
Association: gene-drug perturbation associations by differential expression of gene following drug perturbation
Measurement: gene expression by RNA-seq

Increased expression (100):
CDH10, COL11A1, ERBB4, IMMP2L, VIM, HCN1, PCLO, COL5A2, CADM2, COL3A1, GAPDH, ADGRL2, PARD3B, AHNAK, SEMA3C, TENM3, CDH6, PEG10, RBMS3, H1-0, SMYD3, TRIO, MEIS2, CTNNA2, RAD51B,
CTNNA3, ACTG1, SRRM2, RPS16, PGK1, DST, PCDH9, PLPP1, P4HA1, ENO1, PABPC1, SLC5A3, NSUN6, RERE, CALR, PCDH7, RASAL2, JMJD1C, TOP2A, LYST, HDAC9, IGF2BP3, BNIP3, PHF21A, SLIT2,
LRMDA, RALGAPA1, TMSB10, NEBL, SLC2A3, GULP1, SCAF11, ITGAV, KMT2C, FOXG1, ZC3H12B, DMD, FOXP2, NBEAL1, FBXO17, FNDC3B, COL1A2, KCNQ5, TCF12, ZCCHC7, LDHA, NR2F1, PTMA, G2E3, AKAP9,
PCDH18, ERC1, SNX6, PROS1, DARS1, SCD, GALNTL6, TAS2R14, IRF2BP2, NSD3, PBX3, ZFAND3, SF3B1, LARP1, RAB31, POU3F2, RPL30, PDIA6, HS3ST5, NUMB, HERC4, CALU, EEF2, PDIA3, COG5

Decreased expression (100):
- TSC22D2 (TSC22 domain family member 2)
- MYO10 (myosin X)
- BACH2 (BACH transcriptional regulator 2)
- DYRK1A (dual specificity tyrosine phosphorylation regulated kinase 1A)
- SMG1 (SMG1 nonsense mediated mRNA decay associated PI3K related kinase)
- KCTD16 (potassium channel tetramerization domain containing 16)
- CHD1 (chromodomain helicase DNA binding protein 1)
- YBX1 (Y-box binding protein 1)
- RLF (RLF zinc finger)
- YWHAE (tyrosine 3-monooxygenase/tryptophan 5-monooxygenase activation protein epsilon)
- ADAM9 (ADAM metallopeptidase domain 9)
- GPC3 (glypican 3)
- ADGRV1 (adhesion G protein-coupled receptor V1)
- HNRNPC (heterogeneous nuclear ribonucleoprotein C)
- QKI (QKI, KH domain containing RNA binding)
- USP53 (ubiquitin specific peptidase 53)
- ACSL3 (acyl-CoA synthetase long chain family member 3)
- PGAP1 (post-GPI attachment to proteins inositol deacylase 1)
- HSP90B1 (heat shock protein 90 beta family member 1)
- DNAJC3 (DnaJ heat shock protein family (Hsp40) member C3)
- MLLT10 (MLLT10 histone lysine methyltransferase DOT1L cofactor)
- WASL (WASP like actin nucleation promoting factor)
- SFRP4 (secreted frizzled related protein 4)
- FNDC3A (fibronectin type III domain containing 3A)
- HNRNPM (heterogeneous nuclear ribonucleoprotein M)
- CNOT4 (CCR4-NOT transcription complex subunit 4)
- PRPF40A (pre-mRNA processing factor 40A)
- NAA15 (N-alpha-acetyltransferase 15, NatA auxiliary subunit)
- CALCR (calcitonin receptor)
- AFF1 (ALF transcription elongation factor 1)
- HYCC1 (hyccin PI4KA lipid kinase complex subunit 1)
- FUBP1 (far upstream element binding protein 1)
- MED13L (mediator complex subunit 13L)
- LHFPL6 (LHFPL tetraspan subfamily member 6)
- BMPR1A (bone morphogenetic protein receptor type 1A)
- RBM39 (RNA binding motif protein 39)
- RAB30 (RAB30, member RAS oncogene family)
- TBC1D12 (TBC1 domain family member 12)
- HNRNPA2B1 (heterogeneous nuclear ribonucleoprotein A2/B1)
- RNF145 (ring finger protein 145)
- CCNL1 (cyclin L1)
- NAMPT (nicotinamide phosphoribosyltransferase)
- KMT2E (lysine methyltransferase 2E (inactive))
- MAP4K4 (mitogen-activated protein kinase kinase kinase kinase 4)
- SFPQ (splicing factor proline and glutamine rich)
- TOP1 (DNA topoisomerase I)
- HIF1A (hypoxia inducible factor 1 subunit alpha)
- ACTR3 (actin related protein 3)
- ADGRB3 (adhesion G protein-coupled receptor B3)
- RHEB (Ras homolog, mTORC1 binding)
- HNRNPU (heterogeneous nuclear ribonucleoprotein U)
- PPP4R1 (protein phosphatase 4 regulatory subunit 1)
- KDM6A (lysine demethylase 6A)
- SLC25A33 (solute carrier family 25 member 33)
- ANKRD33B (ankyrin repeat domain 33B)
- WDR43 (WD repeat domain 43)
- PRRC2C (proline rich coiled-coil 2C)
- RPS10 (ribosomal protein S10)
- WTAP (WT1 associated protein)
- TPM1 (tropomyosin 1)
- CAMTA1 (calmodulin binding transcription activator 1)
- MAST2 (microtubule associated serine/threonine kinase 2)
- RBM20 (RNA binding motif protein 20)
- EIF3E (eukaryotic translation initiation factor 3 subunit E)
- FNBP1L (formin binding protein 1 like)
- USP3 (ubiquitin specific peptidase 3)
- MMP1 (matrix metallopeptidase 1)
- ANKRD11 (ankyrin repeat domain 11)
- GTF2F2 (general transcription factor IIF subunit 2)
- HDAC2 (histone deacetylase 2)
- RTN4 (reticulon 4)
- FAM168B (family with sequence similarity 168 member B)
- NELL2 (neural EGFL like 2)
- NFKBIA (NFKB inhibitor alpha)
- TCP1 (t-complex 1)
- NRXN1 (neurexin 1)
- CCNYL1 (cyclin Y like 1)
- PUM1 (pumilio RNA binding family member 1)
- CNOT2 (CCR4-NOT transcription complex subunit 2)
- CALM2 (calmodulin 2)
- CSE1L (chromosome segregation 1 like)
- HBP1 (HMG-box transcription factor 1)
- MT2A (metallothionein 2A)
- MCTP1 (multiple C2 and transmembrane domain containing 1)
- PTBP2 (polypyrimidine tract binding protein 2)
- EIF3H (eukaryotic translation initiation factor 3 subunit H)
- MATR3 (matrin 3)
- RPLP2 (ribosomal protein lateral stalk subunit P2)
- GLCCI1 (glucocorticoid induced 1)
- POLR2B (RNA polymerase II subunit B)
- INPP4B (inositol polyphosphate-4-phosphatase type II B)
- RAB10 (RAB10, member RAS oncogene family)
- ARHGAP32 (Rho GTPase activating protein 32)
- NCKAP1 (NCK associated protein 1)
- HNRNPH1 (heterogeneous nuclear ribonucleoprotein H1)
- RFX7 (regulatory factor X7)
- SREBF2 (sterol regulatory element binding transcription factor 2)
- KANK1 (KN motif and ankyrin repeat domains 1)
- H1-4 (H1.4 linker histone, cluster member)
- FRY (FRY microtubule binding protein)
